Organism: Rattus norvegicus
Source: Enrichr library TG GATES 2020
Set type: genes differentially expressed in rat or human cells and tissues after a compound
Resource: https://toxico.nibiohn.go.jp/english/

Genes (97):
Acsm2, Add3, Adgrf5, Adgrv1, Agxt2, Akr7a3, Ap1s2, Aqp1, Asns, Atp11a, Bmf, Cant1, Cask, Cavin3, Ccl5, Ccn2, Ceacam1, Cfl2, Chic1, Clca2, Cmya5, Creld2, Crppa, Crybg2, Ctnnal1,
Cyfip2, Cyp1a1, Cyp1a2, Cyp26a1, Cyp4a8, Dhrs1, Ednra, Ethe1, Fam111a, Fxr1, Gbgt1, Glyatl2, Golm1, Gsta3, Gzma, H1f0, Hsd11b2, Hspb1, Igll2, Il6r, Inpp1, Kcnj15, LOC102547700, Lox, Ltbp1,
Map3k20, Map4k4, Me1, Meis2, Mga, Mgst2, Mmd2, Mylip, Nr3c2, Odf2l, Opn3, Pcp4l1, Pdgfrb, Phgdh, Ppia, Ppp2r2a, Pptc7, Prodh1, Ptgis, Ptprf, Rarb, Rbp1, Rnf144a, Rnf8, Rprm,
Rrp1b, RT1-Da, Rtn4ip1, S100a11, Sdf2l1, Sema6a, Sez6, Slc13a4, Slc22a25, Slc43a1, Slco1a6, Slco2a1, Snrpa, Sparcl1, Sulf2, Tmed3, Tmem135, Tsc22d1, Tuba4a, Ugdh, Ugt2b1, Vegfb

Gene set: 8d bucetin
